Set: Sensing Self Nonself Circular GSE81345 1
Species: Homo sapiens
Database: Enrichr library RNAseq Automatic GEO Signatures Human
Study: GSE81345
Set type: genes differentially expressed between conditions of a GEO RNA-seq study

Up-regulated or higher (250):
ABTB2, AC010970.2, AC127070.1, AC241585.1, AEN, AGRN, AJUBA, AMOTL2, ANKLE2, ARHGAP23, ARMC7, ATAD2B, ATF3, ATXN2L, BCAR1, BCAR3, BIRC2, BIRC3, BMP2, BRD4, C1QTNF1, C3, CCL20, CCL5, CCN1,
CCND1, CCNL1, CD83, CDC14A, CDC42EP2, CDK6, CDKN2AIP, CEBPD, CFB, CGAS, CH507-9B2.4, CHAC1, CITED2, CITED4, CNTNAP1, COL7A1, CPEB4, CRAMP1, CREBRF, CRIM1, CSF1, CSRNP1, CSRP1, CTC-435M10.3, CTD-2135J3.4,
CTTNBP2NL, CXCL2, CXCL8, CXCR5, CYP1A1, CYP1B1, DAB2, DACT2, DTX4, DUSP1, DUSP4, DUSP5, EFNA1, EGFR, EGR1, EHD1, EPHA2, EXT1, FHL2, FOS, FOXC2, FTH1, GABARAPL1, GADD45A, GADD45B,
GAS1, GATA6, GPRC5A, H1-0, H1-10, H2AC13, H2AC15, H2AC19, H2AC4, H3C10, H3C13, H3C14, H3C15, H4C11, H4C15, H4C2, HELZ2, HES1, HES4, HSPE1-MOB4, HYI, ICAM1, ID3, IER2, IER3,
IER5, IFI6, IFIH1, IFIT1, IFIT2, IFIT3, IFIT5, IKBKE, IL11, IL32, IL6, IRAK2, IRF1, IRF7, IRF9, IRS2, IRX4, ISG15, ISG20, JDP2, JUN, JUNB, KIAA0753, KIFC3, KLF10,
KLF4, KLF6, KRT18, KRT7, LATS2, MAP3K14, MAP3K8, MARCHF7, MCL1, MEFV, MIDEAS, MISP, MT-ATP6, MT2A, MTATP6P1, MTRNR2L1, MTRNR2L10, MTRNR2L12, MTRNR2L6, MTRNR2L8, NCOA7, NFAT5, NFKB1, NFKB2, NFKBIA,
NFKBIE, NFKBIZ, NOCT, NR4A1, NR4A2, NR4A3, NUAK1, NUAK2, OAS1, OAS3, OASL, OLR1, OTUD1, PAPPA, PARP14, PARP9, PDE4D, PHF10, PHLDA1, PHLDA2, PHLDB2, PIP5K1A, PKDCC, PLCB4, PLK2,
PLSCR1, POLR3C, PPEF2, PPP1R15A, PPP1R15B, PPP1R18, PRAG1, PROSER2, RAPGEF2, RAPH1, REL, RELB, RGS2, RIGI, RNF19A, RP11-468E2.4, RPL22L1, RUNX1, SAMD4A, SAT1, SAV1, SDC4, SERPINE1, SESN2, SGMS1,
SHROOM3, SLC12A7, SLC16A6, SLC27A2, SLC2A6, SLFN12, SMAD3, SMG1P1, SMIM13, SNAI2, SNHG32, SOD2, SPRED1, SPRY4, STAT1, STC2, TAP1, TBCC, TCIM, THBS1, TINAGL1, TIPARP, TNF, TNFAIP2, TNFAIP3,
TNFRSF12A, TNIP1, TNRC6A, TPRA1, TRAF4, TRIB3, TRIM25, TRIM26, TRIML2, TUFT1, TXNIP, UBE2Z, URGCP, USP36, USP43, VEZF1, WWC1, YTHDF1, ZC3H12C, ZC3HAV1, ZFHX3, ZFP36, ZFP36L2, ZNF217, ZNFX1

Down-regulated or lower (250):
ABCD3, ACACA, ACAT1, ADGRG1, AFG3L2, AHNAK2, AK3, ALDH18A1, ALDH3A2, ALDH5A1, ALDOC, ALPI, ANAPC5, AP000769.1, AP2B1, APLP2, APOBEC3C, ARHGAP19, ARL17A, ARL6IP1, ARMC1, ASPH, ASPM, ATP1A1, ATP2A2,
ATP2B4, ATP5F1B, ATP5PB, ATP6AP2, ATP6V1A, AURKA, BCKDHA, BCKDHB, BIVM-ERCC5, C4B, CALR, CALU, CANX, CAT, CATSPERH, CBX5, CCNB1, CCNB2, CCNG1, CCNI, CD44, CD46, CDK1, CEBPZOS, CENPF,
CEP55, CGA, CH17-258A22.4, CHP1, CLEC2D, CLU, CMBL, COL15A1, COMMD1, COPB2, COPG1, COPZ1, COX16, COX7B, CPS1, CRTAP, CSPG4, CTBS, DAZAP2, DCAF7, DHTKD1, DLGAP5, DNAJC12, DSP, EEF1A1,
EEF2K, EEIG2, EID1, EIF2AK1, EIF3E, EIF3H, EIF4B, ERMP1, F11R, FADS1, FAM20B, FASN, FDFT1, FTL, GCLC, GCSH, GHITM, GNB4, GOLGA5, GOT2, GPD1L, GSN, GSR, GSTO1, GTF3C2,
H2AC18, H3-3A, HEATR5A, HLTF, HSP90B1, HSPA5, HYOU1, IARS2, IDH1, IDH2, IDH3A, IDI1, ILF2, IMPA2, INSIG1, IPO5, ITGB1, ITPR1, KDELR3, KIF20A, L1CAM, LAMP2, LANCL1, LAPTM4A, LAPTM4B,
LDHB, LMAN1, LPIN1, LRP11, LSM3, MAT2A, MDH1, MIB1, MRPL30, MSMO1, MSN, MT-CO3, MTCL2, MTFR1, MTHFR, MTPN, MYLK3, MYO18A, MZT1, NADK2, NCAPD2, NCAPD3, NDFIP1, NEK2, NIPSNAP2,
NUCKS1, NUP210, OAT, OPN3, PAICS, PARP1, PBK, PBX1, PCYOX1, PDCD4, PDCD6IP, PDIA3, PDIA6, PEG10, PERP, PFKM, PIGK, PON2, PPIA, PRDX1, PRDX3, PRKDC, PRSS23, PRSS56, PSAP,
PTGR2, PTTG1, PYURF, RAB31, RAB5B, RBBP7, RCCD1, RCN1, RHOBTB1, RNF125, RP11-423H2.1, RP11-475C16.1, RP11-561B11.2, RPA1, RPL17-C18orf32, RPL22, RPL23A, RPL31P11, RPL34, RPL7, RPL9P8, RPLP0P2, RPS25, RPS3, RPSA,
RSU1, RTN3, RUMY3, S100A4, SCD, SDC3, SDHC, SEC23A, SEC24D, SEPTIN2, SERPINB5, SKIC3, SKP1, SLC39A10, SLC9D1, SMAD5, SOD1, SORBS2, SORT1, SPAG5, SPG21, SPTSSA, SRD5A1, SRP9, SSR1,
STMN1, STT3A, SUPT16H, TCAF1, TIMM17A, TMED10, TMED2, TMT1A, TOB1, TOP2A, TRAP1, TRIM52, TSHZ2, TTC3, UBA52, UBE2J1, UBE2V2, UQCRH, USO1, VAMP3, VAT1, XPNPEP3, YES1, YWHAE, ZBTB33
